Gene list: Erdafitinib _SW 1088
Species: Homo sapiens
Database: Harmonizome dataset Tahoe Therapeutics Tahoe 100M Perturbation Atlas
Description: Erdafitinib perturbation in SW 1088 cell line (Tahoe Therapeutics)
Set type: drug perturbation
Association: gene-drug perturbation associations by differential expression of gene following drug perturbation
Measurement: gene expression by RNA-seq

Increased expression (100):
COL6A3, ENO1, CXCL8, LDHA, ERRFI1, FTH1, NDRG1, MYH9, CDH13, STC1, SERPINE1, PDIA6, TGFBI, SOD2, ROBO1, PLOD2, PRSS23, SERPINE2, HMGA2, MT2A, VIM, HSP90B1, TIMP3, ZSWIM6, PGK1,
SPTBN1, CALR, ITGA2, EEF2, HSP90AB1, CD44, KYNU, NRXN3, PHLDA1, RPS12, ABL2, HSP90AA1, RPL37A, RABGEF1, ECE1, IGFBP3, TRIO, MACF1, ATXN1, RND3, HNRNPA1, ASPH, HYCC1, ANO6, FTL,
MCL1, ITGA5, INTS6, SEMA5A, SETBP1, SLC2A1, LAMC1, LIMS1, LOC112694756, DST, KCNMA1, MAP4K4, EGFR, ZBTB20, HSPA5, GOLGB1, PRELID2, AKAP12, PTGS2, GLUL, EFNA5, FNIP1, KTN1, LOXL2, DPYD,
HOOK2, HLA-A, CALM1, YWHAE, SCARB2, MLEC, MYLK, F3, BIRC3, ARHGAP24, RPS27A, IMMP2L, CANX, MORF4L2, LRRFIP1, MAML2, DNAJA1, CLEC1B, MAP1B, MKNK2, FBXL7, SRRM2, TLN1, ASH1L, FAM13A

Decreased expression (100):
- GARS1 (glycyl-tRNA synthetase 1)
- HLA-B (major histocompatibility complex, class I, B)
- H3-3B (H3.3 histone B)
- SETD5 (SET domain containing 5)
- COL1A1 (collagen type I alpha 1 chain)
- SEC24D (SEC24 homolog D, COPII component)
- IARS1 (isoleucyl-tRNA synthetase 1)
- ANKRD17 (ankyrin repeat domain 17)
- RTN4 (reticulon 4)
- P4HB (prolyl 4-hydroxylase subunit beta)
- RNF24 (ring finger protein 24)
- MT1X (metallothionein 1X)
- POTEF (POTE ankyrin domain family member F)
- NDFIP1 (Nedd4 family interacting protein 1)
- SRPK2 (SRSF protein kinase 2)
- SPARC (secreted protein acidic and cysteine rich)
- KANSL1 (KAT8 regulatory NSL complex subunit 1)
- KMT2E (lysine methyltransferase 2E (inactive))
- TMEM158 (transmembrane protein 158)
- SDC4 (syndecan 4)
- ELL2 (elongation factor for RNA polymerase II 2)
- SRSF11 (serine and arginine rich splicing factor 11)
- TMEM263 (transmembrane protein 263)
- PTPN12 (protein tyrosine phosphatase non-receptor type 12)
- COL1A2 (collagen type I alpha 2 chain)
- MATR3 (matrin 3)
- ANKRD11 (ankyrin repeat domain 11)
- CFDP1 (chromatin remodeling protein CFDP1)
- COL6A1 (collagen type VI alpha 1 chain)
- WDR45B (WD repeat domain 45B)
- AVL9 (AVL9 cell migration associated)
- TXNIP (thioredoxin interacting protein)
- UBE2H (ubiquitin conjugating enzyme E2 H)
- DCBLD2 (discoidin, CUB and LCCL domain containing 2)
- VEGFA (vascular endothelial growth factor A)
- PRKRIP1 (PRKR interacting protein 1)
- GLG1 (golgi glycoprotein 1)
- USP33 (ubiquitin specific peptidase 33)
- SREK1 (splicing regulatory glutamic acid and lysine rich protein 1)
- RPS6 (ribosomal protein S6)
- GPCPD1 (glycerophosphocholine phosphodiesterase 1)
- NAMPT (nicotinamide phosphoribosyltransferase)
- ADAMTS6 (ADAM metallopeptidase with thrombospondin type 1 motif 6)
- PPIB (peptidylprolyl isomerase B)
- MAPK8 (mitogen-activated protein kinase 8)
- COG5 (component of oligomeric golgi complex 5)
- WDPCP (WD repeat containing planar cell polarity effector)
- RNF145 (ring finger protein 145)
- ITGBL1 (integrin subunit beta like 1)
- XPO1 (exportin 1)
- ANKRD12 (ankyrin repeat domain 12)
- FOXJ3 (forkhead box J3)
- ZNF292 (zinc finger protein 292)
- G2E3 (G2/M-phase specific E3 ubiquitin protein ligase)
- SCAF11 (SR-related CTD associated factor 11)
- PRPF40A (pre-mRNA processing factor 40A)
- NUCKS1 (nuclear casein kinase and cyclin dependent kinase substrate 1)
- MAP2K4 (mitogen-activated protein kinase kinase 4)
- RHEB (Ras homolog, mTORC1 binding)
- CADM1 (cell adhesion molecule 1)
- RBM39 (RNA binding motif protein 39)
- ACTG1 (actin gamma 1)
- CRLS1 (cardiolipin synthase 1)
- ANLN (anillin, actin binding protein)
- SCD (stearoyl-CoA desaturase)
- SUB1 (SUB1 regulator of transcription)
- AFF4 (ALF transcription elongation factor 4)
- PPME1 (protein phosphatase methylesterase 1)
- TMEM131 (transmembrane protein 131)
- MNAT1 (MNAT1 component of CDK activating kinase)
- TNPO3 (transportin 3)
- PIK3C2A (phosphatidylinositol-4-phosphate 3-kinase catalytic subunit type 2 alpha)
- DPM1 (dolichyl-phosphate mannosyltransferase subunit 1, catalytic)
- LRPPRC (leucine rich pentatricopeptide repeat containing)
- ZNF736 (zinc finger protein 736)
- RALA (RAS like proto-oncogene A)
- CDC27 (cell division cycle 27)
- HNRNPR (heterogeneous nuclear ribonucleoprotein R)
- RBM25 (RNA binding motif protein 25)
- RNF216 (ring finger protein 216)
- POM121C (POM121 transmembrane nucleoporin C)
- PSME4 (proteasome activator subunit 4)
- RFWD3 (ring finger and WD repeat domain 3)
- TENT4A (terminal nucleotidyltransferase 4A)
- LCORL (ligand dependent nuclear receptor corepressor like)
- NT5C2 (5'-nucleotidase, cytosolic II)
- NOP58 (NOP58 ribonucleoprotein)
- AXL (AXL receptor tyrosine kinase)
- TNPO1 (transportin 1)
- CKAP2 (cytoskeleton associated protein 2)
- SNU13 (small nuclear ribonucleoprotein 13)
- PTN (pleiotrophin)
- MOB4 (MOB family member 4, phocein)
- SUN1 (Sad1 and UNC84 domain containing 1)
- NKTR (natural killer cell triggering receptor)
- TBC1D5 (TBC1 domain family member 5)
- RBM6 (RNA binding motif protein 6)
- PFKFB4 (6-phosphofructo-2-kinase/fructose-2,6-biphosphatase 4)
- SPATS2 (spermatogenesis associated serine rich 2)
- BCAR3 (BCAR3 adaptor protein, NSP family member)
